eldeline-2171
Homo sapiens, Harmonizome dataset CMAP Signatures of Differentially Expressed Genes for Small Molecules

Set type: small molecule perturbation
Association: gene-small molecule associations by differential expression of gene following small molecule perturbation
Measurement: gene expression by microarray

Increased expression (99):
GPC1, ATP8A2, MTCP1, SEMA6D, C19orf73, COPE, PLCL1, STK11, ATP9B, MMP19, LOXL3, PRDM10, KCNN1, TFF2, AREG, IL36G, HIVEP2, SLC12A3, GNA11, PPIL2, OXCT2, PRR5, NRG2, COL19A1, ANGEL2,
CPNE7, DSPP, CYP2A6, RIMS2, SIT1, TNIK, CABP1, DLGAP4, CDC42BPA, KCNJ15, ALDH4A1, SH2D4A, WRAP53, PTCRA, SMAD3, TRIM3, NAB2, THBS2, ALDH1L1, NADK, PEX16, GPR132, THSD7A, RCN3, HOXA10,
PLAT, POLL, GPATCH4, ZNF609, PRPF18, RASGRF1, TMEM8B, RNF39, CCR4, PRKCH, SRPX, LMF1, APOC4, CIZ1, TGFA, TRMT61A, COL18A1, ZMIZ2, FSHB, EPS8L3, NAT8, KCNQ1, CTIF, HLA-DOA, RDH16,
CEACAM6, IMPG2, OSBPL10, MET, MOGAT2, TAOK2, NDRG2, MAGI1, SOCS3, JPH3, AQP9, RHEB, CTSV, SPAG6, MASP2, NUAK1, CDC42EP4, HFE, PFKFB4, DNAJA4, POFUT1, RAB11FIP3, CD200, PYGB

Decreased expression (99):
ACOX2, ACP6, ADGRG2, ALDH2, BAG4, BTBD18, C5AR1, CBX7, CDH10, CEP131, CEP72, CORT, DDN, DEF8, DEPDC5, DFFB, DNM3, DYRK3, EIF5A2, FBXW4P1, FCGR1A, FKBPL, FOSB, GPR22, GPRASP1,
H2BC4, HERC6, IFI6, IFIT2, IFT56, IKZF5, IL12RB1, IL1RAPL2, INO80D, ITGAX, KCNS1, KIF24, KIR2DS1, KPNA5, LOC729164, LRFN4, MACF1, MACO1, MCTP2, MFHAS1, MKRN3, MRNIP, PCDHGA10, PIM2, PLCD1,
PLP1, PNOC, PPP1R13B, PYHIN1, QTRT1, RAP1GAP2, RNASEL, RPS6KA4, RRAGB, SCD5, SCUBE3, SEC22A, SGPP1, SIDT1, SLC12A8, SLC22A14, SLC2A6, SLC9A8, SNAI1, SPATA1, STRN, STX11, SYNDIG1, TAF15, TBC1D17,
TCTN2, TESMIN, TGFBRAP1, THBS3, TIMP2, TLR4, TLR8, TMC7, TPM3, TRIM45, TRPV1, TTC23, TUBA4B, TXLNG, UBQLN4, USP6NL, VPS50, WDR91, WNT16, ZBTB6, ZNF177, ZNF354A, ZNF76, ZSCAN16
